Organism: Homo sapiens
Source: CM4AI KOLF21J CRISPRi Gene Perturbation Atlas, Harmonizome

Up-regulated genes (221):
ACAD11, ACSM6, ADAM29, ADGRE3, AKT1, ALDH1A2, ARHGEF39, ARL17A, ASPA, AZI2, BDKRB1, BSX, BTN2A1, BTN2A2, C2CD4A, C2CD4B, CACHD1, CAPN14, CARD18, CASP8AP2, CBY2, CCDC187, CD34, CD3E, CD3G,
CD53, CD79A, CD96, CDC37, CDKN2B, CDKN2C, CFAP97D1, CHSY3, CIMIP2A, CIMIP3, CKM, CLDN3, CLEC14A, CLEC5A, CRACR2A, CRISPLD2, CSNK1G1, CTAGE9, CTSW, CTXN1, CTXN2, CWH43, CXorf65, CYP7A1, CYTH4,
DEPP1, DGKI, DHRS7C, DIPK2B, DKK1, DMRTA2, DMTN, DNAH2, DNAJB13, DPEP2, DPT, DST, DUOX2, EGR2, EIF5A, ELP2, EXD1, EYA1, F8, FAM151A, FAM186A, FAM216B, FAM8A1, FFAR4, FGF17,
FIGLA, FMR1, FN3KRP, FOLR2, FOSB, FUT5, FXYD3, GARIN4, GDF15, GDPGP1, GFI1, GJD4, GOLGA7B, GOLGA8M, GPR33, H2BC3, H3-5, H3C13, HAMP, HBM, HDGFL2, HEATR1, HES6, HES7, HFE,
HHIPL2, HIGD1C, HLA-DQA1, HOATZ, HORMAD1, HSPB1, ICAM2, IL21, IL21R, IL5RA, INSRR, IRAG2, IRF5, ISLR2, JAZF1, KCNE1, KCNK4, KCTD6, KDM2B, KIF2B, KLC2, KLK11, KLK2, KLRG2, KRT23,
KRT86, LCN9, LGALS12, LRRC24, LY6G6D, LY6K, LYZL6, MACO1, MAG, MAGEB2, MINDY4B, MMP3, MOB1B, MTNR1B, MUTYH, MYL4, MYMK, MYOM3, MYOZ2, NAA10, NALF1, NDUFC1, NEXMIF, NHLRC4, NLRP3,
NNMT, NPIPA3, NR1H4, NR2C2AP, NUMBL, OLA1, OR11G2, OSBPL1A, PAX3, PDGFC, PDIA2, PDPK1, PLAAT2, PLN, PLVAP, PREP, PROX2, PRSS57, PSAPL1, RAD9B, RIN1, RTN4RL1, SCN2B, SCRT1, SLC10A6,
SLC22A4, SLC6A7, SLCO1C1, SLX1B, SMPX, SPATA25, ST18, STAP1, STAU2, SYNE3, TAF7L, TAF9B, TAGAP, TBC1D10C, TBL1XR1, TEX19, TIAM2, TLR7, TMPRSS11F, TNNI2, TOPAZ1, TPK1, TPRX1, TRAM1, TRPM5,
TSPAN18, TUBA3E, TUBB8, UGT1A7, UGT2B15, UPK3A, URAD, VCX3A, VSIR, WFIKKN2, WNT8B, XCR1, ZACN, ZBED6, ZNF441, ZNF596, ZNF716, ZNF726, ZNF761, ZP1, ZRANB1

Silenced gene: CDIP1
